Salicylamide-1300 mg/kg in CMC-Rat-Liver-1d
Rattus norvegicus, Enrichr library DrugMatrix

Set type: genes differentially expressed in rat or human cells and tissues after a compound
Resource: https://ntp.niehs.nih.gov/drugmatrix/

Up-regulated or higher (289):
Abcb11, Abcb6, Abcc6, Abhd14b, Acaa1b, Acaa2, Acaca, Acadl, Acadm, Acads, Acadvl, Acox1, Acox2, Acsl4, Acsm2, Acy1, Adh1c, Adi1, Adtrp, Afg3l2, Ahcy, Ak3, Akr1d1, Akr7a3, Akt1,
Alad, Ammecr1l, Ankrd46, Aox1, Ap2m1, Apcs, Apoa2, Apoc1, Apoe, Arhgef3, Arl1, Asgr1, Aspg, Atp5f1d, Atp5mc1, Atp6ap2, Azgp1, Babam2, Bola1, Bri3, Bsg, C13h1orf115, C1qbp, C4bpb, Ca5a,
Camk1, Cars1, Cavin3, Cbs, Ccdc47, Ccs, Cd14, Cdv3l1, Cept1, Ces1c, Ces1e, CES5, Cfl1, Cisd3, Cldn3, Clu, Cnppd1, Col18a1, Copb2, Cops4, Cops6, Cox5a, Cpn1, Cpt1a, Cpt2,
Creg1, Ctbp1, Ctsl, Cuta, Cxcl11, Cyb5a, Cyp1a2, Cyp2c6, Cyp2e1, Cyp2f4, Cyp3a23-3a1, Cyp4f6, Cyp7a1, Dcxr, Decr1, Depp1, Diaph1, Dlc1, Dohh, Dpys, Dsp, Eef2, Egfr, Ei24, Eif4ebp1,
Eif5, Emc3, Enc1, Ephx1, Ephx2, Erlin1, Esd, Etf1, Exosc4, Exosc5, F5, Fcgrt, Fh, Fkbp1a, Fmo5, Ftcd, Gamt, Gars1, Gclm, Gdi2, Glyatl2, Gne, Grpel1, Gsr, Gsta2,
Gstm1, Gstp1, Gstt3, Gys2, Haao, Hadhb, Herpud1, Hikeshi, Hnrnpm, Hp, Hpn, Hprt1, Hsd17b2, HSD3B, Hspa8, Hspe1, Hypk, Irak1, Itih3, Itpa, Jade1, Jtb, Klc4, Klkb1, Lamp1,
Lamtor2, Lcat, Ldha, Ldhal1, LOC364802, LOC679725, Lrpprc, Lypla2, Macrod1, Macroh2a1, Man2c1, Mbl1, Mdh2, Mecr, Mfn2, Mgat1, Mif, Mpst, Mst1, Mtarc2, Ndel1, Ndufa5, Ndufb10, Nedd8, Nherf1,
Nipsnap1, Nipsnap3a, Npepl1, Npm1, Nqo1, Nr1h4, Nr1i2, Nrbp2, Nsun2, Nupr1, Orm1, Osgin1, Pbld1, Pck1, Pcsk6, Pemt, Pgam1, Pgap2, Pgrmc1, Pigr, Pkp2, Plbd2, Plcg1, Plpbp, Plpp2,
Pnpla2, Pon1, Ppp1cb, Prdx1, Proc, Psat1, Psmb7, Psmc1, Psmc4, Psmd2, Psmd4, Psme1, Psme2, Ptgr1, Rab11a, Rack1, Rbp1, Rbpms2, Reep6, Retsat, Rex1bd, RGD1561181, RGD1564906, Rnf128, Rpl10,
Rpl10a, Rpl12, Rpl39, Rps10, Rps15, Rps19, Rps3a, Rps6, Rpsa, Scarb1, Selenbp1, Selenow, Serpina11, Sft2d2, Sgta, Shfl, Slc10a1, Slc22a1, Slc22a7, Slc25a10, Slc25a3, Slc26a8, Slc27a2, Slc38a3, Slc3a2,
Slc6a13, Snrnp25, Sod1, Sod2, Spp2, Srsf5, Stard10, Stat3, Stbd1, Stradb, SULT1C1, Sult2a1, Swi5, Tcp1, Tgfbr1, Timm13, Tle5, Tmed9, Tmem14c, Tmem205, Tpt1, Tsen34, Tst, Txn1, Ugdh,
Ugp2, UGT1A6, Ugt2b15, Ung, Uqcrc2, Urah, Urod, Use1, Vdac2, Vtn, Wbp2, Xylb, Ywhah, Zfp598

Down-regulated or lower (311):
Plac8, Ndufb5, Kynu, RGD1565157, Pmvk, Cdh1, Nlgn2, Dapk1, Tsc22d1, Gckr, Cib2, Fasn, Lypla1, Adora3, Sumo3, Nfe2l2, Nrep, Pon2, Mal2, S100a16, Ran, Zc3h15-ps3, Slc66a2, Apoa1, Pfdn5,
Cstb, Hmga2, Cmbl, Mat1a, Cdc50a, Banf1, Amacr, Selenof, Rnaset2, Serpina3n, Pfkfb1, Ppp1r3c, Grhpr, Mgat3, Cyp2c11, Cpb2, Glul, Manf, Acly, Fads1, Cyp3a18, Lage3, Ube2z, Gjb1, Vkorc1,
Glod5, Cth, Atp5mf, Pitpnb, Hmgn1, Rps17, Slc34a2, Pts, Hrg, Amfr, Nudt4, Prodh2, Spc24, Msrb1, Rnf10, Selenoh, Tgoln2, Sult1a1, Fgb, Crot, Nit1, Pabir1, Rps8, Pc, RT1-Da,
Popdc2, G6pc1, Eci3, Tnfrsf9, Ghdc, Akr1a1, Slc19a2, Isca2, Tmed7, Hao2, Tbca, Ndufv2, Selenop, Acsl1, Nap1l4, Sar1b, Ca3, Echdc2, Apoa5, Sc5d, Sparc, Fth1, Fdft1, Gk, Atp5f1a,
Ppdpf, Mcee, Smad5, Kcna2, Cdc42, Dio1, Tm4sf4, Hsbp1, Mrps5, Msmo1, Gc, Zfand6, Rps20, Carhsp1, Fetub, Nit2, Acat1, Pnrc1, Cela1, Nsdhl, Tspan31, Bkgd, Mpc1, Tram1, Scp2,
Trap1, C5l1, Rcbtb2, Commd6, Sert1, Tubb4b, Asic3, A2m, Prph, Rpl35a, Cyp51, Lrp1, Psma5, Abca8a, Irf2bpl, Aadat, Rarres2, Gbe1, Cops9, C2, Smim14, Cbr4, Bmal1, Id2, Cd302,
Alb, Rab38, Rpl6, Sult1e1, Sigmar1, Dgat2, Baat, Rida, Clpx, Enpp3, Wfdc2, RGD1309362, Uqcc2, Hsd17b10, C4bpa, Tat, Perp, Cp, Tfrc, Cd1d1, C9, Fabp1, Slc37a4, Pccb, Acss2,
Mrps7, Zfyve21, Aadac, Serpina10, Inmt, Timm8a1, Atp5mc3, Avpr1a, Napa, Csrp1, Prdx4, Cox7b, Bckdhb, Chst10, Ndufb8, G0s2, Eif2s2, Timm10, Orai1, Sdhb, Gsta3, Akr1c14, Dnpep, Otc, Cxcl12,
Hadh, Psmb4, Serpina3c, Tspan12, Cyp2c22, C18h18orf32, Crem, Rnase4, St3gal6, Comt, Bach1, Ccl6, Ldhd, Aldh6a1, Ang, Anapc2, Uqcrh, Fcna, Hibadh, Insig2, Lias, Dstn, Mrpl53, Adipor2, Echs1,
Fahd1, Stac3, Tacr1, Ssx2ip, Atp6v0b, Pgap6, Ankrd13c, Idi1, F10, Bzw1, Tmem256, C3, Fads2, Pah, Creld2, Mag, Sdhd, Hspa5, Ltap1, Ccdc126, Dynlt3, Tmem176a, Gls2, Tyrobp, Pnp,
Mrps16, Rnls, Gnpnat1, Vmp1, LOC120101643, Etfb, Tsku, Mvd, Kdelr2, Arhgef19, Psmb9, Gck, Rpl23, Cyp2a2, Chmp5, Eef1b2, Pxmp4, Vps51, Tmbim6, Chka, Lipc, Serping1, Atp5f1c, Ctsc, Pecr,
Ttc13, Gldc, Acsl3, Gnmt, C1qc, LOC302085, Fmc1, Serpina3m, Cd74, Psma2, Tm9sf2, Srd5a1, Lrpap1, Slco1a1, Fabp7, Dnajc15, Ctsh, Cdo1, Itih4, Pxmp2, Gabarap, Map2k5, Rpl32, Ddc, Guk1,
Mvk, Nptxr, Sec22b, Mgat4b, Yipf1, Mrpl27, Itm2c, Ube2l6, LOC100910973, Ibsp, Chpt1
